CPC016 A549 24H-devazepide-10.0
Homo sapiens, Enrichr library LINCS L1000 Chem Pert

Set type: genes differentially expressed after treatment with a drug or compound
Resource: https://clue.io/

Up-regulated or higher (32):
PTPN21 B9D2 REX1BD CLCA2 DLEC1 DOK4 HEMK1 RASGRF1 PPP2R5D ATP2B1 CDC5L CYP2A7 ATP2B3 INF2 AMIGO2 BABAM2 ING1 CMPK1 DYRK1B BFAR DPM3 LOX BBS10 ERG ACSL5
ARHGAP35 ADRB3 PPFIBP2 GAP43 CROCCP3 CD4 EIF3M

Down-regulated or lower (60):
ACO2 ADAMTS7 ALX3 AMACR ASB8 BMP15 BMP2 C1QB C2CD2L CALM1 CDC16 CDK5R1 CDK7 CDK9 CENPC CEP68 CLEC1B CLU COL8A1 COPS7B DHTKD1 DNAH17 DOCK6 DPY19L2P2 DR1
EIF4A1 EIF4EBP1 ENPP1 ENSA ERBB2 GNL3L GSTK1 HHEX ITCH LAG3 LLPH LRP10 MAN2B1 MIA2 NHLRC2 NPEPL1 NPM1 OR10J1 PGRMC1 PKLR PLSCR1 PRAF2 RAI14 RBKS REEP4
RPA1 RREB1 SASH3 SNX11 STK38 TBPL1 TES TMCO1 TRMT5 WASHC3
